c-Kit-IN-1_LoVo
Homo sapiens, Harmonizome dataset Tahoe Therapeutics Tahoe 100M Perturbation Atlas

c-Kit-IN-1 perturbation in LoVo cell line (Tahoe Therapeutics)

Set type: drug perturbation
Association: gene-drug perturbation associations by differential expression of gene following drug perturbation
Measurement: gene expression by RNA-seq

Increased expression (100):
- FRMD5 (FERM domain containing 5)
- GMDS (GDP-mannose 4,6-dehydratase)
- NPM1 (nucleophosmin 1)
- HSPD1 (heat shock protein family D (Hsp60) member 1)
- ZFAND3 (zinc finger AN1-type containing 3)
- HSPA9 (heat shock protein family A (Hsp70) member 9)
- SIPA1L1 (signal induced proliferation associated 1 like 1)
- MGAT5 (alpha-1,6-mannosylglycoprotein 6-beta-N-acetylglucosaminyltransferase)
- AGAP1 (ArfGAP with GTPase domain, ankyrin repeat and PH domain 1)
- HSP90AB1 (heat shock protein 90 alpha family class B member 1)
- NAMPT (nicotinamide phosphoribosyltransferase)
- EEF1A1 (eukaryotic translation elongation factor 1 alpha 1)
- HSPA8 (heat shock protein family A (Hsp70) member 8)
- COG5 (component of oligomeric golgi complex 5)
- ERO1A (endoplasmic reticulum oxidoreductase 1 alpha)
- HNRNPA1 (heterogeneous nuclear ribonucleoprotein A1)
- SND1 (staphylococcal nuclease and tudor domain containing 1)
- LDHA (lactate dehydrogenase A)
- EEF2 (eukaryotic translation elongation factor 2)
- TXNRD1 (thioredoxin reductase 1)
- TRIO (trio Rho guanine nucleotide exchange factor)
- NUP58 (nucleoporin 58)
- HNRNPA2B1 (heterogeneous nuclear ribonucleoprotein A2/B1)
- HSP90AA1 (heat shock protein 90 alpha family class A member 1)
- UBE2E2 (ubiquitin conjugating enzyme E2 E2)
- PABPC1 (poly(A) binding protein cytoplasmic 1)
- MSI2 (musashi RNA binding protein 2)
- PRELID2 (PRELI domain containing 2)
- IL1RAPL1 (interleukin 1 receptor accessory protein like 1)
- P4HA1 (prolyl 4-hydroxylase subunit alpha 1)
- ASPH (aspartate beta-hydroxylase)
- MYO5B (myosin VB)
- VTI1A (vesicle transport through interaction with t-SNAREs 1A)
- PCBP2 (poly(rC) binding protein 2)
- DENND1A (DENN domain containing 1A)
- LRBA (LPS responsive beige-like anchor protein)
- PTK2 (protein tyrosine kinase 2)
- CTNNA1 (catenin alpha 1)
- ATP2B1 (ATPase plasma membrane Ca2+ transporting 1)
- KMT2C (lysine methyltransferase 2C)
- TAS2R14 (taste 2 receptor member 14)
- AP3B1 (adaptor related protein complex 3 subunit beta 1)
- BTAF1 (B-TFIID TATA-box binding protein associated factor 1)
- PRKDC (protein kinase, DNA-activated, catalytic subunit)
- GSK3B (glycogen synthase kinase 3 beta)
- NPTN (neuroplastin)
- PRRC2C (proline rich coiled-coil 2C)
- ZFC3H1 (zinc finger C3H1-type containing)
- FAF1 (Fas associated factor 1)
- APBB2 (amyloid beta precursor protein binding family B member 2)
- MAP2K1 (mitogen-activated protein kinase kinase 1)
- CANX (calnexin)
- IMMP2L (inner mitochondrial membrane peptidase subunit 2)
- CHCHD3 (coiled-coil-helix-coiled-coil-helix domain containing 3)
- ANO6 (anoctamin 6)
- TRPM7 (transient receptor potential cation channel subfamily M member 7)
- OLA1 (Obg like ATPase 1)
- LRPPRC (leucine rich pentatricopeptide repeat containing)
- FNIP1 (folliculin interacting protein 1)
- DLG1 (discs large MAGUK scaffold protein 1)
- ERC1 (ELKS/RAB6-interacting/CAST family member 1)
- FBXW7 (F-box and WD repeat domain containing 7)
- USP34 (ubiquitin specific peptidase 34)
- TNPO1 (transportin 1)
- RAPGEF6 (Rap guanine nucleotide exchange factor 6)
- UPP1 (uridine phosphorylase 1)
- GPHN (gephyrin)
- ZNF292 (zinc finger protein 292)
- MAP4 (microtubule associated protein 4)
- APP (amyloid beta precursor protein)
- PDE8A (phosphodiesterase 8A)
- CACNB4 (calcium voltage-gated channel auxiliary subunit beta 4)
- LARGE1 (LARGE xylosyl- and glucuronyltransferase 1)
- FHIP1A (FHF complex subunit HOOK interacting protein 1A)
- GARS1 (glycyl-tRNA synthetase 1)
- SRRM2 (serine/arginine repetitive matrix 2)
- NHSL1 (NHS like 1)
- GRB10 (growth factor receptor bound protein 10)
- EIF4G3 (eukaryotic translation initiation factor 4 gamma 3)
- ANKRD17 (ankyrin repeat domain 17)
- ITPRID2 (ITPR interacting domain containing 2)
- TCF12 (transcription factor 12)
- BIRC6 (baculoviral IAP repeat containing 6)
- SAMD5 (sterile alpha motif domain containing 5)
- GBE1 (1,4-alpha-glucan branching enzyme 1)
- PTGES3 (prostaglandin E synthase 3)
- EIF4B (eukaryotic translation initiation factor 4B)
- USP3 (ubiquitin specific peptidase 3)
- IGF2BP3 (insulin like growth factor 2 mRNA binding protein 3)
- XPO1 (exportin 1)
- GCLC (glutamate-cysteine ligase catalytic subunit)
- OGT (O-linked N-acetylglucosamine (GlcNAc) transferase)
- SMG1 (SMG1 nonsense mediated mRNA decay associated PI3K related kinase)
- MAN2A1 (mannosidase alpha class 2A member 1)
- MTHFD1L (methylenetetrahydrofolate dehydrogenase (NADP+ dependent) 1 like)
- JMJD1C (jumonji domain containing 1C)
- UST (uronyl 2-sulfotransferase)
- NAP1L1 (nucleosome assembly protein 1 like 1)
- RPS6KA5 (ribosomal protein S6 kinase A5)
- CLTC (clathrin heavy chain)

Decreased expression (100):
RPS6, RPLP1, RPS12, LMO7, GAPDH, GPRC5A, TPT1, PTPRR, EPS8, RPS8, RPL37A, RPLP2, PLAC8, SHROOM3, MYOF, RPS23, AKAP9, RPS3, RPL31, HLA-B, RPS29, TMSB10, RPS13, FAT1, RPL19,
ITGA6, RPS19, FTH1, RPS27A, RPL11, RPL13A, RPL36, VCL, RPL12, RPS27, THSD4, RPL35A, RPL9, TBC1D8, RPL26, RPS11, RPS17, RPS14, TNRC18, RPS25, PKP2, RPL8, RPL34, TAX1BP1, RACK1,
FOXO1, TRIM2, TBL1XR1, RPL28, IFI6, MYO1E, RPL23, GCNT3, CYSTM1, MDM2, PPP3CA, SLC7A11, RPS15, FOXP1, CLDN4, MX2, KLF3, SP100, RPS2, FTL, RPS5, RPLP0, PTMA, STAT1, RPS21,
JMY, TMEM45B, RB1CC1, GCC2, MT2A, RIGI, P3H2, TRIM31, ACTG1, LIMA1, PTPRB, CALB1, TSPAN8, ZBTB20, NT5C2, PRSS3, TLN2, RPL35, PAG1, ARIH1, RPS20, CEMIP, RIN2, GDF15, GOLGB1
